Organism: Homo sapiens
Source: Enrichr library LINCS L1000 Chem Pert
Set type: genes differentially expressed after treatment with a drug or compound
Resource: https://clue.io/

Up-regulated or higher (90):
- NOTCH1 (notch receptor 1)
- CREM (cAMP responsive element modulator)
- HOMER2 (homer scaffold protein 2)
- CRYZ (crystallin zeta)
- ZNHIT1 (zinc finger HIT-type containing 1)
- DSG2 (desmoglein 2)
- ZRSR2 (zinc finger CCCH-type, RNA binding motif and serine/arginine rich 2)
- DYRK1B (dual specificity tyrosine phosphorylation regulated kinase 1B)
- AURKA (aurora kinase A)
- IL16 (interleukin 16)
- C11orf71 (chromosome 11 open reading frame 71)
- TMEM97 (transmembrane protein 97)
- CREBBP (CREB binding lysine acetyltransferase)
- GABRB3 (gamma-aminobutyric acid type A receptor subunit beta3)
- KLHL21 (kelch like family member 21)
- HSP90B1 (heat shock protein 90 beta family member 1)
- NUP85 (nucleoporin 85)
- RASL12 (RAS like family 12)
- IGHM (immunoglobulin heavy constant mu)
- H4C4 (H4 clustered histone 4)
- EHD3 (EH domain containing 3)
- RAD50 (RAD50 double strand break repair protein)
- GPATCH8 (G-patch domain containing 8)
- C1orf116 (chromosome 1 open reading frame 116)
- ATP6V0C (ATPase H+ transporting V0 subunit c)
- BSPRY (B-box and SPRY domain containing)
- ACO2 (aconitase 2)
- ZNF93 (zinc finger protein 93)
- HSPA1A (heat shock protein family A (Hsp70) member 1A)
- KIAA0753 (KIAA0753)
- ANGPT2 (angiopoietin 2)
- RBM15B (RNA binding motif protein 15B)
- CACNB2 (calcium voltage-gated channel auxiliary subunit beta 2)
- CDC45 (cell division cycle 45)
- CD84 (CD84 molecule)
- C2 (complement C2)
- IMPG1 (interphotoreceptor matrix proteoglycan 1)
- MNAT1 (MNAT1 component of CDK activating kinase)
- AIMP2 (aminoacyl tRNA synthetase complex interacting multifunctional protein 2)
- GPRASP3 (G protein-coupled receptor associated sorting protein family member 3)
- GATA4 (GATA binding protein 4)
- DDX52 (DExD-box helicase 52)
- CYLD (CYLD lysine 63 deubiquitinase)
- HNF4G (hepatocyte nuclear factor 4 gamma)
- H2BC4 (H2B clustered histone 4)
- FOXC2 (forkhead box C2)
- SZRD1 (SUZ RNA binding domain containing 1)
- FN1 (fibronectin 1)
- P4HA2 (prolyl 4-hydroxylase subunit alpha 2)
- AKAP8L (A-kinase anchoring protein 8 like)
- BCL7C (BAF chromatin remodeling complex subunit BCL7C)
- ADD3 (adducin 3)
- HDAC6 (histone deacetylase 6)
- CA4 (carbonic anhydrase 4)
- ATN1 (atrophin 1)
- CD6 (CD6 molecule)
- DICER1 (dicer 1, ribonuclease III)
- ATXN7L1 (ataxin 7 like 1)
- NR3C1 (nuclear receptor subfamily 3 group C member 1)
- SNCA (synuclein alpha)
- AMDHD2 (amidohydrolase domain containing 2)
- ACTB (actin beta)
- ARID5B (AT-rich interaction domain 5B)
- ODR4 (odr-4 GPCR localization factor homolog)
- ZNF586 (zinc finger protein 586)
- SKIC2 (SKI2 subunit of superkiller complex)
- ADRA1A (adrenoceptor alpha 1A)
- CCND2 (cyclin D2)
- HEMK1 (HemK methyltransferase 1, mitochondrial release factors N(5)-glutamine)
- AK2 (adenylate kinase 2)
- TAF1A (TATA-box binding protein associated factor, RNA polymerase I subunit A)
- NHLRC2 (NHL repeat containing 2)
- CCDC59 (coiled-coil domain containing 59)
- JPT2 (Jupiter microtubule associated homolog 2)
- MELK (maternal embryonic leucine zipper kinase)
- CTF1 (cardiotrophin 1)
- HSPH1 (heat shock protein family H (Hsp110) member 1)
- BIN3-IT1 (BIN3 intronic transcript 1)
- ZPBP (zona pellucida binding protein)
- PRCP (prolylcarboxypeptidase)
- ADH5 (alcohol dehydrogenase 5 (class III), chi polypeptide)
- CASP6 (caspase 6)
- EI24 (EI24 autophagy associated transmembrane protein)
- DNAH6 (dynein axonemal heavy chain 6)
- PHGDH (phosphoglycerate dehydrogenase)
- SPAG7 (sperm associated antigen 7)
- GPR31 (G protein-coupled receptor 31)
- NPRL3 (NPR3 like, GATOR1 complex subunit)
- GLP2R (glucagon like peptide 2 receptor)
- APOE (apolipoprotein E)

Down-regulated or lower (35):
- TNFAIP8 (TNF alpha induced protein 8)
- ATF1 (activating transcription factor 1)
- PRAMEF12 (PRAME family member 12)
- APMAP (adipocyte plasma membrane associated protein)
- KCNJ12 (potassium inwardly rectifying channel subfamily J member 12)
- IQSEC3 (IQ motif and Sec7 domain ArfGEF 3)
- SPATA6 (spermatogenesis associated 6)
- HNRNPH3 (heterogeneous nuclear ribonucleoprotein H3)
- FKBP14 (FKBP prolyl isomerase 14)
- IFNA16 (interferon alpha 16)
- EN2 (engrailed homeobox 2)
- TNFRSF21 (TNF receptor superfamily member 21)
- CROCCP3 (CROCC pseudogene 3)
- ATP6V1E1 (ATPase H+ transporting V1 subunit E1)
- ITIH4 (inter-alpha-trypsin inhibitor heavy chain 4)
- EDEM3 (ER degradation enhancing alpha-mannosidase like protein 3)
- IL17RC (interleukin 17 receptor C)
- CDC14B (cell division cycle 14B)
- RTF2 (replication termination factor 2)
- TBX10 (T-box transcription factor 10)
- KDM2A (lysine demethylase 2A)
- TMEM230 (transmembrane protein 230)
- MCUR1 (mitochondrial calcium uniporter regulator 1)
- NUP88 (nucleoporin 88)
- CGA (glycoprotein hormones, alpha polypeptide)
- CSF2RA (colony stimulating factor 2 receptor subunit alpha)
- OR10J1 (olfactory receptor family 10 subfamily J member 1)
- ADIPOR2 (adiponectin receptor 2)
- NPY (neuropeptide Y)
- KCNQ2 (potassium voltage-gated channel subfamily Q member 2)
- PHC1 (polyhomeotic homolog 1)
- PDE4DIP (phosphodiesterase 4D interacting protein)
- PRAMEF11 (PRAME family member 11)
- BDH2 (3-hydroxybutyrate dehydrogenase 2)
- COX7C (cytochrome c oxidase subunit 7C)

Set: CPC013 VCAP 6H-BRD-K41925105-10.0
